# OVOL1 KO MOUSE GSE55072 CREEDSID GENE 2617 DOWN

Organism: Mus musculus (genes given as human orthologs)
Source: ChEA3 benchmark signatures
Content: genes that go down after a single transcription factor is knocked out, knocked down or overexpressed (GEO study)

Genes (270):
ABCE1, AFDN, AGPAT2, AHNAK, AIF1L, AKAP12, ALG10B, ANLN, ANXA3, API5, ATF3, ATIC, BCL10, BNIP3L, CACYBP, CAMSAP2, CAP1, CAPN2, CAPRIN1, CAPZA1, CAV1, CCN1, CCNA2, CCND1, CCND2,
CCNG1, CCT5, CCT6A, CCT8, CD44, CDK6, CERS2, CFDP1, CHIC2, CKS2, CLDN6, COL17A1, CPA4, CSE1L, CSNK2A2, CXCL1, CXCL2, CXCL3, DCTD, DDB1, DDX21, DDX47, DEFB103A, DEK, DHRS9,
DHX15, DHX9, DPYSL2, DUSP1, DUSP10, DUSP14, DUSP5, DUSP6, ECM1, EEF1E1, EFTUD2, EI24, EIF2S1, EIF3A, EIF3B, EIF4H, EIF5, ENAH, EPGN, EXOSC1, EZH2, F3, FAT1, FLNB, FLRT2,
FST, FUBP1, GADD45B, GART, GLUL, GPR137B, GPRC5A, GTPBP4, H1-1, H19, HBEGF, HDGF, HMGA2, HMGN2, HNRNPA1, HNRNPA3, HNRNPK, HNRNPU, HSP90AA1, HSP90AB1, HSPA4, HSPA8, HSPA9, HSPD1, HSPE1,
HUWE1, IARS1, IER3, IL1A, IL24, INHBA, ITGA2, ITGA3, ITGA6, ITGAV, ITGB4, JPT2, KLF6, KPNA2, KPNB1, KRT18, KRT7, KRT75, LAMC2, LCE1C, LCE1E, LCE3B, LCE3C, LDHA, LIMS2,
LLPH, LRRC8C, MACF1, MALAT1, MAP2K3, MAP4K5, MAPK1IP1L, MAT2A, MBNL1, MDM2, MEX3C, MSN, MYBBP1A, MYC, NAA50, NATD1, NCBP1, NDRG1, NFE2L2, NGF, NID1, NIFK, NOP16, NOP56, NOP58,
NOTCH1, NPLOC4, NPM1, NPPB, NUCKS1, NUCLEOLIN, NUP153, ODC1, ORC6, OSER1, OST4, OTUD4, PA2G4, PABPC1, PAK2, PAPOLA, PCNA, PDPN, PDS5A, PGK1, PHLDA1, PLK2, POLR1B, PPA1, PPBP,
PPID, PPP1CC, PPP2CA, PREP, PRKCI, PRMT5, PRND, PRPF8, PRRC2C, PRRG4, PSMB3, PSMB7, PSMD1, PSMD14, PSMD2, PSME3, PTGS2, PTMA, PXDC1, RAI14, RANBP1, RAP1B, RAPH1, RARS1, RBM3,
RPF1, RPL23, RPL4, RPL6, RPL7L1, RPP38, RPS20, RPS7, RRAS2, RRM1, RRM2, RRN3, RSL1D1, RSU1, S100A6, S100A7A, S100A8, SCARNA13, SEMA3C, SEPTIN11, SERINC1, SERPINB10, SERPINB2, SERPINB5, SET,
SF3B3, SH3BGRL2, SLC12A2, SLC20A1, SLC38A2, SLC6A14, SNAI2, SNORD14D, SNRPD3, SNU13, SPARC, SPRR1B, SPRR2E, SPRR2F, SPRR2G, SRM, SRRM2, SRSF2, SUZ12, TEAD1, TENT4B, TGIF1, THBS1, THOC3, TINAGL1,
TM4SF1, TM9SF3, TMEM131, TMEM184B, TNFSF15, TNS4, TOP1, TPM4, TRA2B, TSLP, TSR1, TXNDC17, UTP4, VIM, WDR36, WDR43, WDR77, WNK1, XPO1, ZFAND2A
